# ADAMTS8

Organism: Homo sapiens
Source: CM4AI KOLF21J CRISPRi Gene Perturbation Atlas, Harmonizome

Up-regulated genes (223):
H3-7, CROCC2, ASB5, UTS2, NR5A1, SH2D6, MYL3, EPO, IGSF9B, ICAM5, SPRR2F, CRYZ, B3GNT8, EPCIP, GBE1, HYAL4, MOV10L1, HEATR9, NPFFR1, POU2AF1, SLC16A2, AQP6, PCDHB1, CIMIP4, SHISA9,
SLC6A1, SPATA17, PGLYRP2, CPO, APOL4, PTPRQ, GPR6, PANO1, NR1H4, H2BK1, NPPA, SCN3A, ZNF804B, C11orf86, BLNK, ASCL1, LRTM3, IL37, EFCAB3, SPACA6, PPEF2, SLC16A6, TRAF2, MSX2, HMGB4,
WFDC9, FUT6, PRODH2, SPATA22, NLRP6, IL12RB1, TPGS1, CA6, IRX4, SP7, RLBP1, SORCS2, ANKRD30B, EOMES, GPR62, RNF138, DNAAF6, DES, OR2AG1, BBIP1, RNF112, C17orf113, TBATA, MEIOSIN, PDPK1,
ERVV-2, CAMK2A, GLYATL1B, HDIP1, SPMIP9, NANOS2, ABCC11, SLC22A9, MYEOV, ELOVL3, LRRC63, FAIM2, ULBP3, ATOH1, KCNJ4, FZD1, GSC, PHACTR3, ANKRD63, TEX26, LBHD1, MAGEA2, IL13, TDRD10, HCK,
C11orf91, LRRC25, HSPB6, COL15A1, LPAR5, TEX12, MNX1, C19orf67, TCF3, CABCOCO1, DRC5, GFI1, ANXA13, KCNA7, MYMK, ITPRIP, LY6K, TM4SF1, INHBB, PROX2, MGA, FCRLB, ABCF1, SLC4A10, UBXN2B,
PCDHA3, TAFA1, CFAP107, STXBP4, VSX2, CSF3R, TLX2, RALGDS, MYOZ2, ANKIB1, MUC21, RTL9, TCFL5, RNF113B, TWNK, MAP4K2, RIMBP2, DNAJC16, ZC3H11B, WNT16, SAMD11, MPHOSPH10, ITIH2, GUCA1A, XCL1,
KCNE1, PMP2, ZNF705A, HBG2, NOTUM, CATSPERZ, LRTM2, ZBTB32, SERPINA11, DYNAP, AKR7L, TTC16, DNAH12, SIRT7, ZNF575, LHFPL7, SHOX2, PLAC8, EDAR, HRG, OR1D2, ENDOU, PCDHGB4, KIF4B, ZNF226,
TP53I13, MIEF1, DEPP1, CLEC2A, POTEI, ABCD2, CXCL2, TMEM71, RADIL, SAA4, LHX2, BARX2, SPICE1, B3GNT3, DUSP8, OR1L6, NCOR2, ZNF662, VAV1, UGT2B15, HRK, ZNF679, IGIP, SERPINE1, VIT,
RHOJ, WFDC1, SELL, GH1, IL6, FRMD1, NUPR1, PRH2, TPPP2, MSANTD2, CHI3L2, PSRC1, RANBP6, C1orf185, TLR8, CCDC17, TCP11L2, SPATA31H1, OR13H1, USF3, RAX2, C10orf105, GAD2
